# Epigenomic Landscapes Mammalian Spermatogenesis GSE49622 1

Organism: Mus musculus
Source: Enrichr library RNAseq Automatic GEO Signatures Mouse
Set type: genes differentially expressed between conditions of a GEO RNA-seq study

Up-regulated or higher (250):
Tln2 Epb41l2 Ipo5 Chl1 Fam76a Slc16a7 Adam3 Nrdc St6galnac2 Ttll4 4933411K16Rik Acrv1 Pkib Phkg2 Potefam3e Dcun1d1 Ttn Muc16 Usp7 Akap4 Eif4g1 Vwa3b Ccdc91 Kcne3 Luzp1
Saxo6 Lrrc37a Nopchap1 Zbbx Slc22a14 Fam135b Pacs1 Gpat4 Nup98 Cabyr Tmco5a Rbbp6 Pmfbp1 Srp54a Clpb Dpysl3 Ccdc150 Cfap58 Lrif1 Ppm1a Ttc39a Zc3h11d Fhl5 Dnajc5b Ank2
Adam24 Spaca9 Cast Akap12 Cpeb2 Dip2b Arhgef2 Lrrc9 Tmc5 Atxn2l Eif5b Tasor2 Dcaf1 Gm42669 Tmc7 Rnf138 Pde1a Fbxl13 Pabpc1 Cep85l Rnf139 Adgb Tekt2 Rmnd1 Mlf1
Akap9 Ttc39d Atp1a4 Spata31 C87436 Ireb2 Ttc23l 1700034J05Rik Ubr4 Ms4a14 Allc Mroh2b Deup1 Fscb Tax1bp1 Cul4b Iqcf3 Klhl10 Actrt2 Entr1 Ubc Atad2 Map4 Akap1 Tulp2
BC051142 4921528I07Rik Ccdc186 Spata7 Mtnap1 Ccdc54 Ddi1 Spata31f3 Ttll7 Lrrc8b Huwe1 Nt5c1b Odf1 Hydin Cypt4 Kif27 Kpna6 Asb17 Fam217a Efcab3 Scamp1 Gm42927 Cacul1 Sqor Tssk1
Atp1b3 Saxo4 Acsl1 Bcl2l14 Mmel1 Tex15 Zp3r Atl3 Ms4a5 Smc3 Tnp1 Spata6 BC100451 Fsip1 Lpin1 Galntl5 Zfp474 Tex21 Tex2 Dcun1d4 Spata18 Tor1aip1 Sptbn1 Spata21 Ddx20
4932415D10RIK Ccdc63 Tmco2 Nbr1 Acsbg2 Pgk2 Txndc2 Lrrc37 Eif1 Mtdh Mroh9 Mical3 Potefam3a Actl7a Sec24b Lrriq4 4930590J08Rik Usp9x Erich3 Usp2 Pign Semp2l1 Ppm1d Gsg1 Zfp451
Ccdc81 Smap1 Fer1l5 Akap3 Spz1 Nr6a1 Ubqln3 Gm17132 Cabs1 Cep83 4930562C15Rik Pdilt Dnah3 Stard9 Spag4 Trim36 Hook1 Togaram1 Usp15 Hspa1l Ppp4r1 Otub2 Adam20 Mfap3l Plcz1
Ankef1 Prkar2a Rev3l Otud4 Ropn1 Usp25 Lpcat2b Gapdhs Clpx Lrrc18 Cdyl Capza3 Pdzd8 Aqp11 Stat4 Sox5 Garin2 Kifap3 Spata19 1700029H14Rik Gpd2 Zfp37 Kcnu1 Akap19 Cypt12
Spata20 Phyhipl Adam1a Clip1 Oaz3 Cimip4 Hk1 Smcp Dgkh Rbl2 Kif2b Lrrc46 Tent5c Rab3il1 Phlpp1 Adcy10 Hmox2 Bbx Eqtn Gm37515 Mtf1 Fundc2b Adad1 Fsip2 4930503B20Rik

Down-regulated or lower (250):
1700006A11Rik, 1700010I14Rik, 1700102P08Rik, 2410002F23Rik, 4930579G24Rik, Acsl3, Adam2, Ankar, Ankrd10, Ankrd54, Arhgap20, Arl6ip1, Asb1, Asrgl1, Atp5f1a, Atp6v1d, Atxn7l3b, Baz1a, Bcap29, Birc2, Bltp1, Btaf1, Cab39, Calm1, Calm2,
Calm3, Calr, Canx, Capza1, Catspere1, Catspere2, Ccdc38, Ccdc39, Ccp110, Cct3, Cct5, Cd320, Cdc42ep3, Cdk1, Cep85, Cers3, Cfap70, Cfap97, Chtop, Cnot1, Copg2, Cox4i1, Crebrf, Crybg3, Cyct,
D030056L22Rik, Dars1, Dcph1, Ddb1, Ddt, Ddx19b, Ddx39a, Dennd10, Dennd5b, Diablo, Dis3l, Dnah12, Dnah14, Dnah7b, Dnah7c, Dnah8, Dock7, Dync2h1, Dynlt2a2, Eef1a1, Efcab5, Egflam, Eif4a2, Eif4h, Elf2,
Entpd6, Exoc8, Fam107b, Fbn2, Fbp1, Fbxo3, Fignl1, Fyttd1, Gm18609, Gm5878, Gmcl1, Gmfb, Gpr160, Gps1, Grsf1, Grtp1, Gtf2h1, Gtf3c4, H2az1, H2bc1, Hadhb, Hnrnpl, Hormad1, Hsp90aa1, Hsp90b1,
Hspa4, Hspa5, Hycc1, Ift140, Ift46, Ift70a1, Ift70a2, Ift80, Rif1, Iqcg, Kat5, Kat7, Kdm3a, Kif4-ps, Klhl9, Kpna4, Kpnb1, Lcorl, Ldhc, Man1b1, Matr3, Mdh1b, Meioc, Mesd, Mlh3,
Mllt10, Atr, Morc2b, Morc3, Mphosph8, Mpi, mt-Co1, Mybl1, Naa11, Nae1, Nap1l4, Nek2, Nemp1, Nkapl, Nol8, Nr2c2, Nubp2, Nup205, Orc2, Pabpc6, Paip1, Pbk, Pcgf6, Pde1c, Phospho2,
Piwil1, Piwil2, Pmpcb, Pole3, Pou6f1, Ppia, Ppp3ca, Ppp3r2, Ppp4r3b, Prc1, Prps1l1, Psip1, Psma8, Ptbp2, Ptchd3, Ptpn20, Qki, Rabgap1l, Rack1, Ralgps2, Rassf1, Rb1cc1, Rbbp4, Rbm44, Rdh11,
Rnls, Rp9, Rpl13, Rpl4, Rpl7a, Rpl9, Rps3, Rps6, Rps8, Rsph1, Sdf4, Senp2, Setx, Sf3b1, Sf3b2, Sgo2a, Shcbp1l, Sir2l1, Slc2a3, Smc4, Smc6, Spag6l, Spata16, Spdya, Specc1l,
Sphkap, Sprtn, Srp14, Srsf1, Stk25, Stk31, Stk33, Stmn1, Stox1, Swi5, Syce1, Sycp2, Tacc1, Taf2, Taf7l2, Tasor, Tbc1d1, Tbl2, Tcam1, Tcfl5, Tcp1, Tdrd1, Tdrd12, Tdrd5, Tdrd6,
Tesmin, Tfdp1, Thoc7, Tktl2, Tnpo2, Tnpo3, Topors, Tra2b, Trip12, Tspyl4, Ttc21b, Uba2, Ubb, Ufl1, Uqcrc2, Uqcrq, Ypel1, Zfas1, Zfp101, Zfp367, Zfp397, Zfp638, Zfp748, Zfp800, Zfp956

Study: GSE49622
